Organism: Homo sapiens
Source: Harmonizome dataset LINCS L1000 CMAP Signatures of Differentially Expressed Genes for Small Molecules
Set type: small molecule perturbation
Association: gene-small molecule associations by differential expression of gene following small molecule perturbation
Measurement: gene expression by L1000 assay

Increased expression (28):
BLNK, KLF6, SLC5A3, SOCS2, SSBP2, SELENOP, TPST2, ID1, MZB1, 1060P11.3, TLR4, PCDH9, TNNT1, ENDOD1, RAB25, RNF128, SFTPA2, VDAC1, SFTPB, KRT6A, EIF5A, TPD52L1, NQO1, CHST15, TM4SF1,
AKR1B10, ABAT, TBXA2R

Decreased expression (50):
ACTA2 ACTG2 ADH1B ALCAM ANOS1 AOC3 APOD C14orf132 CAMK2N1 CAV1 CHRDL1 CLGN COL15A1 FABP4 GATA3 GEM GPX3 GREB1 IGF1 ITFG1 JAG1 LRRN3 MDK MMP3 MYCN
MYH11 NEDD9 NELL2 NETO2 NIBAN1 NR2F2 NREP PIP5K1B PLAC8 PRPF4 PSIP1 PYCARD RBP1 SCUBE2 SLC39A6 TBC1D9 TCIM TCN1 TENT5A TFF1 THBS4 TMSB15A TMX4 TPSAB1 TPSB2

Gene list: BRD-A45540146_KI20227_PC3_24_h_3.33_um
